Organism: Homo sapiens
Source: Harmonizome dataset CM4AI KOLF21J CRISPRi Gene Perturbation Atlas
Set type: gene perturbation
Association: gene-gene perturbation associations by differential expression of gene A following perturbation of gene B
Measurement: gene expression by RNA-seq

Increased expression (229):
SRPX2, NRAP, ADTRP, DUSP10, SKOR2, FETUB, C6orf58, MANSC4, MUSK, ABCG5, RRAD, CD160, TSGA13, HLF, HLX, CST11, AGTR1, LIPH, SLC46A2, CD14, IL22RA1, PRICKLE4, NOTUM, GNAT1, SPAG6,
ERAP2, PRSS22, NR2F2, ZC2HC1B, CD3E, ASCL2, CHRDL2, SLX1A, GAD1, CFAP53, SP6, LCN12, C8orf74, LGI1, GNRHR, CRYGB, AVP, BMP5, MYO1A, GALR3, ST18, SPMIP10, ST6GALNAC1, VN1R1, SMLR1,
WDR64, LY6K, GATA6, KL, PRDM7, SDR16C5, BGN, GIPC3, SEPTIN14, SPMIP9, SPATA31H1, CPNE8-AS1, H4C15, CFAP299, DIPK2B, GPRASP3, ANGPTL8, H2BC1, DLK2, BEST1, KCNG2, CLDN9, PTPRH, PRB4, IL12RB1,
ELAVL4, HHEX, MS4A6E, NTRK1, C10orf67, DMBX1, ZNF575, BEST3, GDF6, SHC4, VCX3A, SASH3, GLIPR1L2, ATP2B3, EXOC3L1, APOBEC4, PLVAP, CCNO, STAB1, CRYBB3, LRRIQ3, GML, ADAM7, TPSB2, FAM177B,
ENTPD8, NUPR1, P2RX1, TSLP, TNN, RAD51AP2, ALAS2, VAX2, EBF3, DNAJB13, HAMP, CNTF, KCNA6, EDN3, LCNL1, FBXO40, EGR2, UTS2B, FAIM2, GPR146, SERPINB3, CPN2, DRC1, GOLGA8K, GOLGA8Q,
OR52N2, SLC36A3, MYADML2, SEL1L2, CTRB1, SPATA31G1, PIDD1, SULT1E1, EPHA5, GFRAL, HTR1B, SI, DLX3, SLC6A20, SLC4A1, PRSS54, CYP2W1, DMBT1, TRIM29, AQP1, GALNT15, ZNF534, OR13A1, FIGLA, ZMYND10,
POTEJ, CLCA1, OR14A16, CMPK2, PLA2G4D, PRND, MAEL, PDCD1, PPP1R42, TMPRSS5, TMEM154, IL17C, SHQ1, TRMT44, BAAT, GJD3, PPM1G, DNAJB4, PATJ, ITGAV, MRPS18A, HAUS3, MICAL3, CLPP, CFAP144,
SLC37A2, STAB2, ZBED6, SPHKAP, ABCC3, LBHD1, NPB, APEX2, SGCZ, CEP95, LIMCH1, OGFRL1, CCDC160, RPRM, AGTPBP1, CARNS1, TMEM40, AP2A1, CDIP1, SNX7, HSPA2, SLC10A1, TUT7, RNF5, HPDL,
TMEM63A, TSPAN12, TNRC6A, INHBA, SDAD1, SLC30A9, CHST7, ZFP90, RALGAPB, MDM2, NECTIN1, LSMEM2, TRAPPC9, RAD23B, RMDN1, HAL, RPS6KA4, BTF3, MDH2, ZNF791, MKRN2, RBL1, MAP3K8, MOB1B, PIAS3,
H4C16, EPM2A, MAGEL2, LRRFIP1

Decreased expression (122):
- UFSP1 (UFM1 specific peptidase 1)
- OR6A2 (olfactory receptor family 6 subfamily A member 2)
- FBXO6 (F-box protein 6)
- NECAB1 (N-terminal EF-hand calcium binding protein 1)
- OR2F1 (olfactory receptor family 2 subfamily F member 1)
- ESRP1 (epithelial splicing regulatory protein 1)
- GLIPR1L1 (GLIPR1 like 1)
- FAM133A (family with sequence similarity 133 member A)
- CSGALNACT1 (chondroitin sulfate N-acetylgalactosaminyltransferase 1)
- MYEOV (myeloma overexpressed)
- MINAR2 (membrane integral NOTCH2 associated receptor 2)
- TSC22D4 (TSC22 domain family member 4)
- ZNF98 (zinc finger protein 98)
- PEAK3 (PEAK family member 3)
- PHYHIPL (phytanoyl-CoA 2-hydroxylase interacting protein like)
- GMNC (geminin coiled-coil domain containing)
- CNDP1 (carnosine dipeptidase 1)
- PCDHGA12 (protocadherin gamma subfamily A, 12)
- NRSN1 (neurensin 1)
- UNC13C (unc-13 homolog C)
- GRAP2 (GRB2 related adaptor protein 2)
- TICAM1 (TIR domain containing adaptor molecule 1)
- APOL6 (apolipoprotein L6)
- GABRA4 (gamma-aminobutyric acid type A receptor subunit alpha4)
- HES4 (hes family bHLH transcription factor 4)
- ASB9 (ankyrin repeat and SOCS box containing 9)
- TPTE (transmembrane phosphatase with tensin homology)
- THPO (thrombopoietin)
- TFPI (tissue factor pathway inhibitor)
- OR2A1 (olfactory receptor family 2 subfamily A member 1)
- CAPN3 (calpain 3)
- HRH1 (histamine receptor H1)
- UPK3A (uroplakin 3A)
- CFAP74 (cilia and flagella associated protein 74)
- CLDN14 (claudin 14)
- SEPTIN6 (septin 6)
- PPBP (pro-platelet basic protein)
- ZFP57 (ZFP57 zinc finger protein)
- FGF18 (fibroblast growth factor 18)
- KLK14 (kallikrein related peptidase 14)
- CHST5 (carbohydrate sulfotransferase 5)
- ACSBG2 (acyl-CoA synthetase bubblegum family member 2)
- KLK4 (kallikrein related peptidase 4)
- RRP9 (ribosomal RNA processing 9, U3 small nucleolar RNA binding protein)
- OPRK1 (opioid receptor kappa 1)
- TCP10L (t-complex 10 like)
- TMEM255A (transmembrane protein 255A)
- ZDHHC11B (zDHHC palmitoyltransferase 11B (putative))
- GCNT3 (glucosaminyl (N-acetyl) transferase 3, mucin type)
- HSPA1L (heat shock protein family A (Hsp70) member 1 like)
- DOC2B (double C2 domain beta)
- RUFY4 (RUN and FYVE domain containing 4)
- DDX25 (DEAD-box helicase 25)
- CHRM2 (cholinergic receptor muscarinic 2)
- TMEM121B (transmembrane protein 121B)
- GORASP2 (golgi reassembly stacking protein 2)
- RELT (RELT TNF receptor)
- AURKC (aurora kinase C)
- SLC35B3 (solute carrier family 35 member B3)
- NOCT (nocturnin)
- NONO (non-POU domain containing octamer binding)
- PRSS3 (serine protease 3)
- SUPT16H (SPT16 homolog, facilitates chromatin remodeling subunit)
- ZNF354C (zinc finger protein 354C)
- SLC5A10 (solute carrier family 5 member 10)
- MBLAC2 (metallo-beta-lactamase domain containing 2)
- COLGALT2 (collagen beta(1-O)galactosyltransferase 2)
- MARVELD3 (MARVEL domain containing 3)
- RFTN1 (raftlin, lipid raft linker 1)
- ZMIZ1 (zinc finger MIZ-type containing 1)
- CCT6A (chaperonin containing TCP1 subunit 6A)
- TPD52L1 (TPD52 like 1)
- ZNF497 (zinc finger protein 497)
- ANG (angiogenin)
- GSN (gelsolin)
- TOP3A (DNA topoisomerase III alpha)
- NXN (nucleoredoxin)
- DCTD (dCMP deaminase)
- SLC7A14 (solute carrier family 7 member 14)
- TM2D1 (TM2 domain containing 1)
- DYNC1LI1 (dynein cytoplasmic 1 light intermediate chain 1)
- PARP8 (poly(ADP-ribose) polymerase family member 8)
- LIN7C (lin-7 cell polarity scaffold C)
- SCUBE1 (signal peptide, CUB domain and EGF like domain containing 1)
- VSTM2B (V-set and transmembrane domain containing 2B)
- NCR3LG1 (natural killer cell cytotoxicity receptor 3 ligand 1)
- ZDHHC4 (zDHHC palmitoyltransferase 4)
- COTL1 (coactosin like F-actin binding protein 1)
- CDCA5 (cell division cycle associated 5)
- CCDC12 (coiled-coil domain containing 12)
- ITLN2 (intelectin 2)
- LAT (linker for activation of T cells)
- EFNA1 (ephrin A1)
- ANXA11 (annexin A11)
- STT3B (STT3 oligosaccharyltransferase complex catalytic subunit B)
- BICC1 (BicC family RNA binding protein 1)
- APTX (aprataxin)
- CD276 (CD276 molecule)
- SLC25A38 (solute carrier family 25 member 38)
- S1PR5 (sphingosine-1-phosphate receptor 5)
- PDCL2 (phosducin like 2)
- AIFM1 (apoptosis inducing factor mitochondria associated 1)
- GABRB1 (gamma-aminobutyric acid type A receptor subunit beta1)
- FLT3 (fms related receptor tyrosine kinase 3)
- TMEM60 (transmembrane protein 60)
- FOXL2 (forkhead box L2)
- TMEM229B (transmembrane protein 229B)
- SPNS1 (SPNS lysolipid transporter 1, lysophospholipid)
- PGBD1 (piggyBac transposable element derived 1)
- ZNF555 (zinc finger protein 555)
- RELB (RELB proto-oncogene, NF-kB subunit)
- GNPNAT1 (glucosamine-phosphate N-acetyltransferase 1)
- EEIG1 (estrogen-induced osteoclastogenesis regulator 1)
- CENPO (centromere protein O)
- PIWIL4 (piwi like RNA-mediated gene silencing 4)
- FYCO1 (FYVE and coiled-coil domain autophagy adaptor 1)
- SNIP1 (Smad nuclear interacting protein 1)
- IFFO1 (intermediate filament family orphan 1)
- ACTR6 (actin related protein 6)
- UNK (unk zinc finger)
- TMEM268 (transmembrane protein 268)
- ATP7B (ATPase copper transporting beta)

Gene set: SHH
sonic hedgehog. This gene encodes a protein that is instrumental in patterning the early embryo. It has been implicated as the key inductive signal in patterning of the ventral neural tube, the anterior-posterior limb axis, and the ventral somites. Of three human proteins showing sequence and functional similarity to the sonic hedgehog protein of Drosophila, this protein is the most similar. The protein is made as a precursor that is autocatalytically cleaved; the N-terminal portion is soluble and contains the signalling activity while the C-terminal portion is involved in precursor processing. More importantly, the C-terminal product covalently attaches a cholesterol moiety to the N-terminal product, restricting the N-terminal product to the cell surface and preventing it from freely diffusing throughout the developing embryo. Defects in this protein or in its signalling pathway are a cause of holoprosencephaly (HPE), a disorder in which the developing forebrain fails to correctly separate into right and left hemispheres. HPE is manifested by facial deformities. It is also thought that mutations in this gene or in its signalling pathway may be responsible for VACTERL syndrome, which is characterized by vertebral defects, anal atresia, tracheoesophageal fistula with esophageal atresia, radial and renal dysplasia, cardiac anomalies, and limb abnormalities. Additionally, mutations in a long range enhancer located approximately 1 megabase upstream of this gene disrupt limb patterning and can result in preaxial polydactyly. [provided by RefSeq, Jul 2008] (NCBI Entrez Gene Database, 6469)
